Gene list: 14d ET
Species: Rattus norvegicus
Database: Enrichr library TG GATES 2020
Set type: genes differentially expressed in rat or human cells and tissues after a compound
Resource: https://toxico.nibiohn.go.jp/english/

Genes (1582):
Slc17a1, Kcnj15, Opn3, Wdr3, Bscl2, Adamts9, Ddx21, LOC100912031, Slc35b4, Fads2, Amacr, Cutc, Rnf151, Cul2, Pnisr, Dph5, Serpina4, Xpnpep3, Tom1l1, Cyp20a1, Palmd, Pdss2, Kdm5b, Dnajc3, Neurl3,
Prmt5, Fam20c, Acp2, Meox2, Polr1e, Pcdh18, Psph, Ppp3cb, Tgif1, Hnrnpa1, Aimp2, Sel1l, Mavs, Nap1l1, Prpf3, Syngr1, Mrpl57, Abhd1, Tdrd3, Pdxkl1, Nmd3, Bcap29, Galm, Timm10b, Arpp19,
Ppan, C2cd2, Adh1c, Siglecf, Atp13a5, Fktn, Nt5dc2, Ndufaf1, C1h19orf12, Cabp1, Qtrt1, Ocel1, Sgsm3, Eef1e1, Eif2b3, Daam1, Pik3c2g, Morc2, Snrpb2, ZFP750, Apex1, Herc6, Prr5, Yars2, Obp3,
Wdr43, Fgl1, Prep, Fn3k, Oas1a, Sik2, Olr59, Tram1, Nectin3, Samd9l2, Ugt2b7, Abraxas1, Rab30, Stxbp1, Bmp2k, Smad5, Diablo, Wdr13, Npas2, Sh2b3, Letm1, GM44505, Ssu72, Zfp618, Nceh1,
Nfyb, Zfp644, Caprin2, Asb5, Rbm8a, Orai3, Irak1, Pold3, Hspb6, Ddx18, Sync, Cyp2f4, Psmb9, Cyp26b1, Eri2, Dag1, Lss, Otud4, Timm8b, Akr7a3, Ociad2, Pex7, Aldh1l2, Vwa8, Nlrx1,
Lamp2, H2al2l, Nifk, Dus4l, Enc1, Pstk, Pdzd8, Cstf3, Rps27l, Arhgap35, Etfb, Hgh1, Prkra, Plekha4, Greb1l, Tpm3, Atad3a, Crybg2, Gmppb, Immp1l, Plaat1, Gid4, Cdk8, Tmem219, Tmem245,
Trip12, Nop16, Abcg8, Sez6, Ttc7a, Slc44a4, Cfhr4, Bdh2, St3gal3, Zfp213, Clcn6, Zfyve9, Cinp, Abcc6, Gpt, Comtd1, Tbl3, Slc13a5, Mrpl48, Klrg1, Man2b1, Ddx46, Oplah, Irs2, Cdc42ep3,
Ccny, Ptprm, Mdm2, Uros, Hebp2, Dmgdh, Nolc1, Pdcl3, Fam120b, Vars2, Gab1, Tbc1d7, Hddc3, Smarce1, Appl1, Fbxl17l1, Zfp955a, Cyp3a9, Cd276, Tmem97, Tmem143, Mtap, Arhgap24, Cxhxorf38, Vegfc,
Rhbdd1, Cyrib, Trim33, Nherf1, Rtn3, Cirbp, Strn, Prkacb, Stx18, Pank2, Zfp386, Lgals3, Rbp2, Dusp7, Gatm, Smoc1, Hip1r, Kifc3, Tspan6, Dcaf8, LOC102554796, Vcpip1, Cers2, Rgs3, Dbp,
Gtf2h1, Nmi, Tmem140, Tmed3, Nif3l1, Carhsp1, Sptan1, Ptprs, NUDT10, Tmem234, Nr5a2, Pcmtd2, Ppat, Chpt1, Casp8, Hnrnpu, Hps1, Wtap, Usp9x, Slc29a1, Rars1, Veph1, PRSS43, Dram1, Thyn1,
Lgalsl, Vps26b, Myh7b, Acot2, Ccng2, Slc66a3, Aldh1a7, Cyp2j3, Sdsl, Col6a3, Hsph1, Smim26, Gemin4, Zfp800, Tff3, Stau2, Psmg4, Spin2b, Fkbp11, LOC102548944, Rrp15, Mcf2l, Ssr3, Gart, Lyst,
Polg, Camta1, Fam107b, Slc25a10, Farsb, Emc6, Armc9, Mrpl47, Parl, Ogfr, Nudt12, Stac3, Rnaseh2c, Macrod2, Cnot4, Mest, Pak1, Aldh1a1, Mims1, Ctr9, Accs, Afg2b, Akr1c19, Txlng, Gnptab,
Qrsl1, Ctsl, C1h10orf143, Tcta, Cyb561d2, Nbn, Thg1l, Plxnb1, Mettl8, Mybbp1a, Tmem79, Slc22a8, Virma, Afp, Icmt, Itih1, Ebpl, Rbm4b, Cpap, Mrto4, Fbxo34, Hsd3b7, Sema4a, Ints6l, Cd63,
Tfcp2l1, Hectd1, Slc22a7, LOC102547242, Tmem184c, Bfar, Blvra, Klf12, Mrpl43, Aldh5a1, Ipo11, Itgb3bp, Usp18, Prob1, Trmt6, Fdft1, Synj2, Uqcc5, Tkfc, Tmem47, Albfm1, Twsg1, Slain2, Ralgapa1, Pcp4l1,
Dock11, Irf7, Vamp7, Washc5, Acot3, Lama5, Polr1c, Osgep, Ttc32, B4galt5, Mthfd1, Crlf2, Trmt61a, Wwtr1, Kat2b, Fdps, Krt87, Asns, Lman2l, Rbl2, Gstm3, Zfp143, Adgrg2, Mrpl34, C12h12orf43,
Acat2, Nnt, Msh3, Ggct, Stat1, Fgf21, Tcf20, Snx14, Kif16b, Sptlc1, Mrps15, Adgra3, Pdgfrb, Tma16, Jmjd6, Nupr2, Cnnm3, Tspyl4, Cbll1, Dock6, Uroc1, Ccdc91, Pdp2, Znhit6, Dao,
Tatdn3, Il1rap, Gpr146, Ppargc1b, Bin2, Gnai3, Mvd, Bmf, Tnfsf13, Ift38, Inhca, Igf2bp1, Phtf2, Serpina11, Wwox, Ca1, Bud23, Hlcs, Lgals9, Nprl2, Fastkd2, Crebrf, Pkp2, Tmem256, Hyou1,
LOC102546766, Sds, Rnf138, Rcc2, Serpina5, Esrra, Gfra3, Dcaf6, Pals1, Mx1, Polr1b, Sclt1, Trpm4, Sestd1, Nucleolin, B4galt7, Agtrap, Sppl2a, Pter, Kctd2, Sowahb, Rmdn2, Timm10, Pnn, Zfp61,
LOC100909729, Fah, C8h11orf52, Apon, Xrcc6, Mbnl3, Oxsm, Wwc3, Krt23, Srsf1, Ctdsp1, C8h15orf61, Alg14, Amn1, Gna12, Tlcd4, Prlr, Hibch, Man2c1, Cd99, Alas1, Fahd1, Mvk, Plek2, Polr1f,
C1S1, Dcakd, N4bp2l1, Slco5a1, Jmjd1c, Gale, C1h11orf24, Avpr1a, Nedd9, Vangl1, Gamt, Smpd3, C1h19orf33, Gcn1, Tradd, Psmb8, Kti12, Lrpap1, Glrx2, Pgls, Noc2l, RT1-Db1, Hspa4, Zfp202, Smco4,
Ssb, Chd9, Ttc38, Elmod3, Tspo, Adss1, Sec22a, Rnf126, Rbmxl1, Fsaf1, Otub2, Srxn1, Cyp4a8, Med31, P2rx4, Aldh6a1, Foxa1, INF2Q, Amigo2, Atp1a1, Cyfip2, Nrg1, Ddx39a, Kng2, Sesn1,
Pdlim1, Slc27a5, Enpp3, Mtus1, Mrps2, Zan, Ifi44l, Nuf2, Nop56, Utp3, Slc25a12, Mkrn1, Itga2b, H1f6, Cxcr4, Ppm1b, Hnrnpa2b1, Myo1d, Ccnd1, Ca2, Rtn4, Ggh, Gpr155, Dpys, Mrps18b,
Eif5b, LOC100911030, Sik3, Snrpa1, Rab3ip, Itgb5, LOC102555690, NAIP3, Jpt1, Ndufa6, Ddx28, Riox1, Sdad1, Fgf1, Aamdc, Tlr1, Cisd3, Slc39a3, LOC100911946, Pa2g4, Afmid, Slc39a8, Rnf25, Dab1, Ltv1,
Mrps14, Ppm1l, Hsd17b7, Lcat, Rrs1, Thop1, Cyp4v3, Stab2, Rnf121, Atp6v0e1, Ppp2ca, Arhgap1, Nup62, Clybl, Rnls, Mrps25, Tk1, Prxl2b, Glt1d1, Il1rn, Tpgs1, Abhd5, Mak16, Qprt, Lsm1,
Ptrhd1, Slc11a2, Gbe1, Zfp266, Gys2, Ak4, Slc22a18, Pih1d1, Lyrm1, Vps13b, Ccar1, Ugt2a1, Otc, Pak1ip1, Hyi, Slc2a9, Slc16a10, Map7d1, Slc25a24, Llph, Mrm2, Aspdh, Ca14, Synpo, Rtel1,
Slco2b1, Tyk2, Coq5, Atp6v1d, Rab40b, Gpr137b, Pabpn1, TMEM170, Pspc1, Ifrd1, Rwdd3, Snrpa, Serpina7, Lipa, Smim1, Casp4, Ddah1, Mtrf1l, Acot13, Acy3, Tmem150c, Avpi1, Sri, Ccnc, Acot9,
Nfatc2, Mthfr, Cyria, Anapc2, Cdo1, Slc27a2, Mrps18c, Ppp1r16a, Pip4p2, LOC684841, Mmp14, Lrsam1, Ppl, Psmg2, Dcaf17, Nr2c2ap, Abhd14a, Hsd17b2, C5h1orf50, Ccl21, Esyt2, Phf20l1, Zfp593, Gtpbp4, Pink1,
Osgin1, Ptpn3, Wfdc21, Slc6a6, Nim1k, Ctps1, Crebl2, Tomm6, Heatr4, Slc4a4, Chd7, Tenm2, Spop, Cct3, Awat1, Bcl6b, Kif2a, Casp8ap2, Rasd1, Zfp444, Ift46, Pcm1, Lyz2, Mppe1, Amot,
Vegfa, C8h11orf71, Igf2bp3, Nopchap1, Cyp1a1, Nsun2, Cemip2, Gabbr1, Pla1a, H1f0, Eps8l2, Abcg5, Nostrin, Stk4, Mphosph10, Mtx1, Urad, Tinf2, Saysd1, Rnase4, Lbp, Slc33a1, Adh4, Mtmr7, Rhof,
Grpel1, Slc9a9, Gbgt1, CCL27A, Eef1akmt2, Mrps12, Pls3, Taf1d, Rnf213, Sh3rf1, Tmpo, Carmil1, Cenpm, Stab1, Trim2, Slc23a2, Prkag2, C2cd2l, Phax, Ppp6r2, Tefm, Vps45, Acbd4, Nfat5, Bcdin3d,
Raph1, Vegfb, Alg9, Csnk2a2, Mdp1, Zbtb45, Nudt14, Snrpd1, Mga, Trmt10b, Macrod1, Rcbtb2, Ppox, Tyms, Xab2, Krt19, Acad11, Spata24, Dusp19, Praf2, Med13, Gstt1, Ddc, Arsk, Aebp2,
Srek1, Ube2k, Slc16a6, Tardbp, Adgre5, Isg15, Smc6, Ahsa1, Mafg, Pctp, Dnaaf9, Prss32, Crat, Rnd3, Tbc1d31, Map7, Tsr1, Dhrs1, Zpr1, Zdhhc4, Slco1a1, Pabpc1l2a, Lrrc59, Ankrd13c, Ppm1k,
Usp46, Cyp17a1, Lamc2, Pgp, Dock9, Sec63, Ifi44, Vwa1, Nxt1, Itga7, Pradc1, Slc3a1, Neurl2, Nox4, Dnajc22, U2af1, Tmem126b, Gstm7, Irgq, Kiaa1191, Ufsp2, Alkbh1, Akr1c1, Tsen2, Polg2,
C8a, Tle2, Extl1, Nf2, Pxmp2, Lrrc8d, Hint2, Dusp1, Agtr1a, Pnpla7, Eif2s1, Pgam5, Smn1, Mapk1, Cela1, Elapor1, Odc1, Glyctk, Csnk1e, Cadps2, Foxp1, Qtman, Mmgt1, Smarca4, Rrp12,
Spink1, Igfbp2, Slco2a1, Ddx54, Epb41l5, Rin3, Med9, Hmgcs1, Aspg, Baz1a, Fam110a, Ccdc71, Myom1, Kiaa0232, Acad10, Cggbp1, Ano7, Tmem82, Acsm1, LOC102557498, Zbtb44, Med29, LOC102550606, Krcc1, Thnsl2,
Slc68a1, Ephb3, Osgepl1, Ptprd, Elovl2, Spidr, Rdm1, Gadd45g, Aldh7a1, Mcrip2, Ankhd1, Tmem164, Tap2, Tusc3, Rnmt, Abcd1, Ninl, Dst, Ccdc66, Xpnpep2, Dynll2, Ttc33, Lmo7, Il17ra, Ero1b,
Fzd4, Atg2a, Mrpl32, Rtp3, Pno1, Ftsj3, Grk5, Pex39, Lgals3bp, Trhde, Gpatch4, Prps1, Xkr8, Rpa1, Pmvk, Ormdl3, Trib3, Xk, Immt, Gar1, Gstz1, Gnl2, Iftap, Luc7l1, Rida,
Lrpprc, Banf1, Ascc3, Pfkfb1, Ccdc120, P2ry1, Pop1, C10h17orf58, Magt1, Magi3, Slc17a5, Ccdc85c, Zfp532, Atp6v0a2, Dpt, Agmo, Mpst, Pkdcc, Zzz3, Bdkrb2, Klhl7, Mpi, Pdcd4, Filip1l, Dyrk2,
Masp2, Tmem268, Ganc, Ldhd, Alg13, Map2k2, Gbp7, Snx27, Ifitm3, Slc19a2, Stard10, Ccdc51, Clip2, Naprt, Lrrfip1, Phlda2, Cited2, Acyp1, Pold2, Snrnp48, Antkmt, Ddx52, Cnpl, Vamp4, Nfx1,
Hsd17b6, Dus1l, C1qbp, Krt18, Rab11fip4, Antxr2, Mbnl2, Mapk8ip1, Fndc4, Nt5e, Slc25a23, Wdr12, Cox16, Ercc6l2, Hgfac, Aldh18a1, Bmpr2, Ptov1, Ppp2r2d, Fkbp9, Pyroxd2, Aldoa, Srsf10, Mrpl53, H2BC7,
Mmachc, Fdx2, Ubash3a, Adsl, Hnrnpl, Apoa4, Ccng1, Nfil3, S100pbp, Csrp1, Abcc3, Tmem205, Slc44a1, LOC102554481, Adgrl1, Cyb5r3, Nrtn, Igsf6, Lyrm2, Gata4, Purb, Zfp292, Tango2, GM50478, Mmp24,
Sdf2l1, Ltc4s, Puf60, Mrpl44, Mrps31, Tbc1d2, Lhpp, Ddx39b, Eif4ebp1, Mbl1, C2h1orf52, Prpf40a, Tmem9, Leng1, Tmem41b, Fam114a1, Mrpl19, Mx2, Nol8, Pfdn2, Mpeg1, Mtmr14, Tjp2, Gkap1, Exoc6,
TCPM1, Nsd3, Nubpl, Ctps2, LOC100911806, Slc38a2, Oxld1, Ipo4, Tmem248, Acp3, Klkb1, Mmut, S100g, Pdk1, Vcl, Lig3, Mrpl38, Tfb1m, Spmip11, Ca8, RT1-CE5, RGD1559600, Serpina3m, Thrb, Rragd,
Minpp1, Etfdh, Adra2b, Cxcl12, Dym, Twnk, Smarcad1, Pla2g6, Pcsk6, Rere, Fem1b, Coq10a, LOC100911506, Rnf169, LOC102551211, Pmp22, Sorl1, Ccdc86, Ly6e, Phf21a, LOC102553883, Exosc8, Aqp7, Med14, Acot4,
Hpf1, Mtpap, ZFP114, Srsf6, Sardh, Nol12, Mterf4, Tsfm, Rnf144b, Eprs1, Adam8, Ugt2b34, Zdhhc23, Epcam, Ptrh2, Prkcz, Rbm34, Lynx1, Rfc4, Thumpd1, Nhej1, Lama3, Mtx2, Ubr2, Glrx3,
Ggact, Rell1, Tmem120a, Zkscan1, Ube2i-ps4, Bmp8a, Slc60a2a, Fzd1, Higd1a, Btbd2, Flvcr2, Cyb561, Hexb, Klhdc1, Chchd6, Ttc23, H6pd, Pxdc1, Pde12, Cacna2d3, Spast, Gatad2a, Icoslg, Hebp1, Med7,
Rtn4rl2, Gnl3, Bphl, Zfp451, LOC102547700, Mgmt, Ubr3, Rad51b, Abcc8, Rps6ka5, LOC102546432, Ephb6, Pheta1, RT1-T24-4, Mrpl16, Exosc10, Myadm, Tspan8, Rrp8, Rbm5, Polr2e, Shf, Pmpcb, St3gal6, Cyp4f17,
Cct8, Nupr1, Rbm15, Slc22a1, GM13377, Cyp2t1, Cmtm8, Lect2, Slc41a2, Enpp2, Abat, Serf1, Lyplal1, Abtb3, Igip, Mllt3, Cyp27a1, Trub1, Pck2, Cyp2d3, Stk38, Oasl2, Gldc, Phf7, Ulk2,
WDR20RT, Dnajc18, Slc22a4, Ccdc68, Mybl1, H4cl1, Vdac2, Ano9, Fam32a, C1h19orf48, Atrn, Ndufaf7, Nup205, Lgsn, Slc6a8, Top1mt, Plscr1, Cyp2d4, Atp5if1, Ergic1, Gphra, LOC102555644, Mcm7, Zc3h15, Slc6a13,
Prodh1, Kiaa1671, Rb1, Lcn2, Wdr26, Use1, Nop9, Mrps34, Rhobtb1, Pskh1, Cyp39a1, Ppp1r7, Smpd1, Cdadc1, Lrtm2, Tor1aip2, Elp6, Prkaa1, Sf3b3, Pus1, Cyp1a2, Csrp2, Abca5, LOC100366216, Lysmd4,
Bysl, Elac2, Mmp15, Kynu, L3hypdh, Mrpl40, Arfgap1, Fam3a, Sat2, Acsl3, Oaf, Prcd, Nsun4, Id1, Srrm2, Il10rb, Gmpr2, Srd5a1, Zfp622, Erp44, LOC100912143, Ikbip, Reep5, Tmem132a, Akip1,
Kgd4, Atf5, Ppdpf, Dhtkd1, Zbed3, Tatdn2, Ercc5, Sgcb, Hykk, Rgs16, N4bp2l2, Slc35f5, LOC100912991, Ube2l6, Iars2, Dnajb2, Srfbp1, Ugt2b34l1, Ddx59, Srrd, A26C2, Ftcd, Hsd11b2, Rdh5, Ostn,
Aldh1b1, Klhl6, Prkar2a, Thap12, Ubxn8, Tasor2, Phkb, Wipi1, Slc3a2, Tmem163, Vxn, Tmprss2, Creld2, Gatb, Gemin7, LOC100910237, Cyp4a1, Vnn1, Hsdl2, Kalrn, Arl6, Plpp6, Dctpp1, Fgfbp3, Mrpl46,
Hgd, Usp37, Panx1, Upb1, Hdlbp, Kmo, Hmgn3, Umps, Tomm70, Nip7, Sult1b1, Cxcl11, Ccdc107, Ttc7b, Itih4, Lcmt1, H3c1, Eef1akmt1, Tbc1d8b, Tmx4, Psme4, Map3k4, Tle5, Hprt1, Pxylp1,
Hagh, COX20B, Mkks, Aimp1, LOC102552369, Isyna1, Coq3, LOC100912093, Pdrg1, Mrpl49, Bop1, Dnajc30, Cdk12, Cpsf6, Msmo1, Cct6a, Fmo3, Timm9, Gprc5c, Pop7, Ica1, Fxyd1, Ca5a, Mrm3, Lmf1,
LOC100912449, Gsta3, Stt3a, Apoc2, Snx21, Prodh2, Adipor2, Pnpo, Slc9d1, Ninj2, Plbd1, Tstd3, Mettl16, Sesn3, Ddit3, Cyp2a2, Nmral1, Rhbdf2, Sebox, Noa1, Uba5, Plcxd2, Cidea, LOC100365089, Ift74,
Ezr, Nme4, Tmem100, Tmem252, Mrpl50, Nup43, Cant1, Timm17a, Gtf2f1, Zdhhc14, Uba7, Cxcl1, Csf2ra, Fbxo44, Coil, Pmm1, Cdc23, Spryd4, Ltbp4, Pex26, Stbd1, Eif2b2, Nasp, Nrg4, Tbl1xr1,
Dhdds, Pef1, Dgcr8, Slfn3, Eppk1, Srsf9, Eva1a, Btg2, Gucy1b2, Exosc1, Rpf2, Rngtt, Asph, Nabp1, Slc20a1, Sdr42e1, Rbm48, Dhrs13, Tufm, LOC500013, Ubtd2, LOC102553824, Dolk, Fmo1, Papss2,
Patj, Ubap1, Me2, Ndufaf4, Lix1l, Mmaa, Cyp51, Ifit1, Rnaseh2b, Anks4b, Echdc3, Tbrg4, Pccb, Usp12, Pes1, Vps26a, Jam3, Timm8a1, Rhbdf1, Sugct, Zdhhc13, Ms4a6a, Sft2d2, Pik3ap1, Gstp3,
Tex10, Utp18, Egr1, Ptprf, Slc25a28, Them4, Ogfrl1, Gjb2, Dstl1, Prss8, Cdca7, Wsb1, Poteml2, Slc5a3, Slc61a1, Dhodh, Cth, Lactb, C4bpb, Mrpl12, Rbm45, Afg2a, Ccni, NAT8F6, Gpr19,
Xbp1, LOC100912041, Abhd15, Scn1b, Trit1, Il11ra1, Tfr2, Ptrh1, As3mt, Cmss1, Tmem106b, Rwdd4, Large1, Rem2, Scaf8, Abcb1a, Borcs7, Uqcc1, Rdh7, Shpk, Plin2, Trappc6b, Me3, Heatr1, Slc35a3,
Trim47, Fmc1, Smim19, Inpp1, Rangrf, GM14744, Prss36, Polr1a, Rnase1l2, Slc16a13, Ahctf1, Faf2, LOC100912002, Slc4a1, Pdzph1, Fcsk, Bptf, Slc22a17, Acss2, Id4, Dixdc1, Ap5m1, Cks1b, Idi1, Ptgr3,
Ubac2, S1pr1, Dcph1, Mylk, Sqle, Ddx27, Stxbp6, Leng8, Prpsap1, Onecut2, Nop58, Eif4g3, Scpep1, Cyp4f4, Ctnnbl1, Polr3g, Hint3, LOC100360470, Ankrd46, Ppia, Creg1, Nol6, Abca1, Frmpd4, Laptm4b,
Mat2a, Med28, Edc3, Pklr, Ifit3, Fadd, Mrps30
